# BRD-K26669427_-666_HEPG2_6.0_h_10.0_um

Organism: Homo sapiens
Source: Harmonizome dataset LINCS L1000 CMAP Signatures of Differentially Expressed Genes for Small Molecules
Set type: small molecule perturbation
Association: gene-small molecule associations by differential expression of gene following small molecule perturbation
Measurement: gene expression by L1000 assay

Increased expression (80):
1060P11.3, ABHD4, ACTC1, AKR1B10, AKR1C1, AKR1C3, ARHGEF2, ASNS, ATF3, ATP6V1G1, BAG3, CDC42BPA, CHIC2, CLGN, CPM, CTSL, CYP1B1, DDIT3, DDIT4, DIO2, DNAJB9, EGFR, GADD45B, GARS1, GEM,
GOLM1, GULP1, HERPUD1, HMOX1, HSPA13, HSPA1A, HSPA6, HSPA9, HSPB8, HSPH1, HTATIP2, IFRD1, IL1R1, KYNU, LAMP2, LIMCH1, LRP12, MAFF, MAN2A1, MAP7, MAPK6, ME1, MIR22HG, NIBAN1, NR0B1,
NRCAM, P4HA2, PLAGL1, PLEKHA5, PLPP3, RND3, RRAGD, RYBP, SCPEP1, SERPINE2, SERPINH1, SLC30A1, SLC36A1, SLC3A2, SLC7A11, SQSTM1, SRRM2, TACSTD2, TBL1X, TBPL1, TNPO1, TPBG, TPD52L1, TRIB3, TSKU,
TUFT1, TUSC3, TVP23B, TXNRD1, UCHL1

Decreased expression (48):
- ADD3 (adducin 3)
- ADH1B (alcohol dehydrogenase 1B (class I), beta polypeptide)
- ADIRF (adipogenesis regulatory factor)
- ARHGDIA (Rho GDP dissociation inhibitor alpha)
- B3GNT1
- CD14 (CD14 molecule)
- CD46 (CD46 molecule)
- COL1A2 (collagen type I alpha 2 chain)
- COL9A3 (collagen type IX alpha 3 chain)
- CXADR (CXADR cell adhesion molecule)
- DHCR24 (24-dehydrocholesterol reductase)
- EIF2S3 (eukaryotic translation initiation factor 2 subunit gamma)
- EIF5A (eukaryotic translation initiation factor 5A)
- ELAVL1 (ELAV like RNA binding protein 1)
- ENO1 (enolase 1)
- ERBB3 (erb-b2 receptor tyrosine kinase 3)
- FABP7 (fatty acid binding protein 7)
- FASN (fatty acid synthase)
- FN1 (fibronectin 1)
- GASK1B (golgi associated kinase 1B)
- GJA1 (gap junction protein alpha 1)
- GLUL (glutamate-ammonia ligase)
- GMDS (GDP-mannose 4,6-dehydratase)
- ID1 (inhibitor of DNA binding 1)
- ID2 (inhibitor of DNA binding 2)
- IER3 (immediate early response 3)
- IFITM1 (interferon induced transmembrane protein 1)
- IFITM2 (interferon induced transmembrane protein 2)
- IFITM3 (interferon induced transmembrane protein 3)
- IKZF1 (IKAROS family zinc finger 1)
- LRRN3 (leucine rich repeat neuronal 3)
- OPHN1 (oligophrenin 1)
- PEBP1 (phosphatidylethanolamine binding protein 1)
- PIP (prolactin induced protein)
- PIP4K2B (phosphatidylinositol-5-phosphate 4-kinase type 2 beta)
- POSTN (periostin)
- PRDX2 (peroxiredoxin 2)
- SERPINA1 (serpin family A member 1)
- SLC16A3 (solute carrier family 16 member 3)
- SORL1 (sortilin related receptor 1)
- SPARC (secreted protein acidic and cysteine rich)
- SRSF6 (serine and arginine rich splicing factor 6)
- TF (transferrin)
- TFDP1 (transcription factor Dp-1)
- TGFBR2 (transforming growth factor beta receptor 2)
- THBS1 (thrombospondin 1)
- TNFSF10 (TNF superfamily member 10)
- VCAN (versican)
